Gene list: CPC006 THP1 6H-rottlerin ncgc00025228-11-9.68
Species: Homo sapiens
Database: Enrichr library LINCS L1000 Chem Pert
Set type: genes differentially expressed after treatment with a drug or compound
Resource: https://clue.io/

Up-regulated or higher (103):
- ABCA4 (ATP binding cassette subfamily A member 4)
- ABR (ABR activator of RhoGEF and GTPase)
- ACTG1 (actin gamma 1)
- ADCY2 (adenylate cyclase 2)
- ADH5 (alcohol dehydrogenase 5 (class III), chi polypeptide)
- ADSL (adenylosuccinate lyase)
- ALB (albumin)
- ALDH4A1 (aldehyde dehydrogenase 4 family member A1)
- ANGEL2 (angel homolog 2)
- APEH (acylaminoacyl-peptide hydrolase)
- APOC4 (apolipoprotein C4)
- ARFGAP1 (ARF GTPase activating protein 1)
- ARFIP2 (ARF interacting protein 2)
- ASB4 (ankyrin repeat and SOCS box containing 4)
- ASRGL1 (asparaginase and isoaspartyl peptidase 1)
- ATF2 (activating transcription factor 2)
- BAP1 (BRCA1 associated deubiquitinase 1)
- BCAT2 (branched chain amino acid transaminase 2)
- BCLAF1 (BCL2 associated transcription factor 1)
- BMP15 (bone morphogenetic protein 15)
- BRCA2 (BRCA2 DNA repair associated)
- C2CD5 (C2 calcium dependent domain containing 5)
- C5 (complement C5)
- CA14 (carbonic anhydrase 14)
- CASP1 (caspase 1)
- CCL25 (C-C motif chemokine ligand 25)
- CCND2 (cyclin D2)
- CD163 (CD163 molecule)
- CD33 (CD33 molecule)
- CD3E (CD3 epsilon subunit of T-cell receptor complex)
- CD7 (CD7 molecule)
- CDADC1 (cytidine and dCMP deaminase domain containing 1)
- CDC14B (cell division cycle 14B)
- CDH3 (cadherin 3)
- CDHR1 (cadherin related family member 1)
- CEP76 (centrosomal protein 76)
- COL5A3 (collagen type V alpha 3 chain)
- COX7A2 (cytochrome c oxidase subunit 7A2)
- CPLX2 (complexin 2)
- CTSS (cathepsin S)
- CTSZ (cathepsin Z)
- DCAF10 (DDB1 and CUL4 associated factor 10)
- DECR2 (2,4-dienoyl-CoA reductase 2)
- DHRS2 (dehydrogenase/reductase 2)
- DLEC1 (DLEC1 cilia and flagella associated protein)
- DPF2 (double PHD fingers 2)
- DR1 (down-regulator of transcription 1)
- DYNC2LI1 (dynein cytoplasmic 2 light intermediate chain 1)
- EI24 (EI24 autophagy associated transmembrane protein)
- ENPP1 (ectonucleotide pyrophosphatase/phosphodiesterase 1)
- EPOR (erythropoietin receptor)
- ERLIN1 (ER lipid raft associated 1)
- FAM149B1 (family with sequence similarity 149 member B1)
- FBXL12 (F-box and leucine rich repeat protein 12)
- FBXO9 (F-box protein 9)
- FOSL2 (FOS like 2, AP-1 transcription factor subunit)
- GDI2 (GDP dissociation inhibitor 2)
- GOLGA1 (golgin A1)
- GPHN (gephyrin)
- GRID2 (glutamate ionotropic receptor delta type subunit 2)
- GUCY1B2 (guanylate cyclase 1 soluble subunit beta 2 (pseudogene))
- H2BC8 (H2B clustered histone 8)
- HAUS5 (HAUS augmin like complex subunit 5)
- HAX1 (HCLS1 associated protein X-1)
- HCFC2 (host cell factor C2)
- HHEX (hematopoietically expressed homeobox)
- HK1 (hexokinase 1)
- HNRNPA3 (heterogeneous nuclear ribonucleoprotein A3)
- IFT74 (intraflagellar transport 74)
- IGHM (immunoglobulin heavy constant mu)
- IL16 (interleukin 16)
- INF2 (inverted formin 2)
- ISG20 (interferon stimulated exonuclease gene 20)
- ITGA4 (integrin subunit alpha 4)
- ITSN2 (intersectin 2)
- JUN (Jun proto-oncogene, AP-1 transcription factor subunit)
- LSM14A (LSM14A mRNA processing body assembly factor)
- MPZL1 (myelin protein zero like 1)
- MSX1 (msh homeobox 1)
- NOSIP (nitric oxide synthase interacting protein)
- NPM1 (nucleophosmin 1)
- NPRL2 (NPR2 like, GATOR1 complex subunit)
- PCDH7 (protocadherin 7)
- PKP3 (plakophilin 3)
- PLPBP (pyridoxal phosphate binding protein)
- PPM1H (protein phosphatase, Mg2+/Mn2+ dependent 1H)
- PPP2R5D (protein phosphatase 2 regulatory subunit B'delta)
- PRPF40A (pre-mRNA processing factor 40A)
- PSMC6 (proteasome 26S subunit, ATPase 6)
- PSME4 (proteasome activator subunit 4)
- RAB27A (RAB27A, member RAS oncogene family)
- RGS17 (regulator of G protein signaling 17)
- RNF19A (ring finger protein 19A, RBR E3 ubiquitin protein ligase)
- SULT1E1 (sulfotransferase family 1E member 1)
- TBXA2R (thromboxane A2 receptor)
- TLCD3A (TLC domain containing 3A)
- UBQLN2 (ubiquilin 2)
- VAPB (VAMP associated protein B and C)
- ZNF821 (zinc finger protein 821)
- ZNF93 (zinc finger protein 93)
- ZNRF4 (zinc and ring finger 4)
- ZRSR2 (zinc finger CCCH-type, RNA binding motif and serine/arginine rich 2)
- ZZEF1 (zinc finger ZZ-type and EF-hand domain containing 1)

Down-regulated or lower (43):
ABCF3, ALDH3B1, LIG3, TIMM22, NOTCH1, ARHGAP35, PCMT1, BDH2, ZNF451, CPNE6, SCAND1, DNPH1, SPDL1, MMP1, DNAJC9, ANO10, DDX18, SLC35F6, DPY19L2P2, CNOT4, ARID5B, ALOX5, CASP3, PAH, BRD3OS,
HLA-B, CHAT, CEP97, ETV5, HSPG2, WDTC1, ACTL7A, HPRT1, TIMM9, SPRED2, L1CAM, TNFRSF21, EPB41L2, PTK2, ATF7IP, GNAT1, CBFA2T2, KNOP1
